PHACTR1
Homo sapiens, Harmonizome dataset LINCS L1000 CMAP CRISPR Knockout Consensus Signatures

phosphatase and actin regulator 1.  (NCBI Entrez Gene Database, 221692)

Link: https://ncbi.nlm.nih.gov/gene/221692
Set type: gene perturbation
Association: gene-gene associations by differential expression of gene A following perturbation of gene B
Measurement: gene expression by L1000 assay

Increased expression (250):
FIS1, CHP1, XIC, DYNLL1, TFPI2, MBL2, PLK2, SPON2, LIMCH1, LGALS3BP, IGFBP6, CYP4B1, EPHX1, SCG5, LRPAP1, PEG3, MX1, LY6E, AK1, HLA-DQA1, PRKAR2B, IGFBP2, ISG15, HSPA1A, PLAT,
RGCC, GNG11, TGM2, GPX1, IL7R, PLAAT4, EYA1, A2M, PFN2, MGP, ADAM9, PDGFRL, SFRP1, BASP1, ANKRD11, PCNA, LPAR1, CACNA2D2, ADGRF5, FNDC3B, RGS4, MTUS1, TBC1D8, FZD2, APOC1,
SPRY2, ALDH1A3, GDF15, P2RX5, GPNMB, PNKP, CEP170, CFH, CYP2B6, ALDH1A2, IFI6, PTN, LPXN, IFIT1, QSOX1, TAC1, FKBP1B, OLFML2A, LAMB1, RTN2, TPPP3, DEGS1, CELF2, CAPN6, ALDH3A1,
ZIC1, S100A11, ALDH1A1, MDK, ATP5MJ, FUT8, WFDC2, AGRN, CD320, CTSZ, NID2, ADRB2, ITGA4, ABHD2, RHOBTB3, STEAP3, KCNJ2, CD163, ABCA1, MITF, STS, BIN1, POLR1D, BEX4, RGS5,
LRIG1, ADAMTS1, FGL1, FXR1, AKR1C2, CXCL8, PBX3, PDP1, MLPH, ACP5, CXCL1, CD9, ZBTB18, GPR137B, ENC1, EDEM1, CORO2B, FBLN1, GALNT7, PDZD2, HMOX1, CDK17, C1QB, ARHGDIB, IFRD1,
TYROBP, SOD3, TNFAIP3, SYNE1, LAMP3, ARPP19, P4HTM, KIAA0930, NFAT5, PNMA8A, TWIST1, MYLIP, KCND3, SLC26A2, ACSL1, NRIP3, FBN2, DIPK1A, STC1, STMN2, SLIT2, HOXB2, C3, RTN1, TSPAN14,
BBX, KLHL24, RBPMS, PTCH1, ANPEP, XAF1, PLIN2, ARL6IP5, RGS1, ZEB1, NFKBIE, SORBS2, STAG2, ELOVL2, PDZRN3, FTH1, EXPH5, WASL, BEX1, KIF1A, MAB21L1, TSPYL5, AGR2, SPOCK1, NPM3,
IFI27, PFDN4, SMAD7, PLXNA2, PUDP, MID1IP1, NPY, PPP1R15A, EHF, UCHL1, MYCN, ATP2C1, IKBKE, SDS, PHLDA3, NBL1, NEFH, KRT19, PAK1IP1, TIMP2, NUP58, SCARB2, GSR, SFRP4, TGFA,
LAMA4, YTHDF3, APBB2, FOSB, TRIM22, HERC6, ABCC10, NIBAN1, CD38, LCN2, AOPEP, ECM1, RNASE1, FBLN5, ATP8A1, GNA11, SCGB2A1, GUCY1A1, PGC, RAD21, TNNI2, SMURF2, SECISBP2L, TBC1D9, KLK11,
FZD10, TBC1D4, ZFP36L1, KAT6B, ENG, ELAPOR1, IFITM3, CRYM, BNIP3, H2AX, ASAP2, LAMP5, NAV3, GLRX2, MLLT11, PPIB, ARMCX1, BNC2, PNMA2, DPYD, SV2C, PIR, RAPGEF5, MOXD1, ICAM2

Decreased expression (250):
RPS4Y1, CA2, SELENOP, HOPX, CEACAM6, DNAJA3, SLC39A14, ZBTB35, AQP1, ID4, SPRR1B, AMDHD2, PI3, CSTA, SKIC8, COL11A1, PAK1, HS2ST1, UGT2B28, MT1G, SCRG1, SERPINB5, ALDH5A1, CXCL14, EIF1AY,
KRT16, IGFBP5, RAB4A, YTHDF1, KRT17, DSG1, KRT14, SIRT3, CASP10, SPRR1A, SET, IMPA2, GJA1, PLK1, MT1F, MT1H, SLC6A8, TKTL1, KIF2C, CPE, KRT6B, RGS13, UQCRC2, ALDH18A1, MT1HL1,
SPRR2B, MXI1, NPR3, SLC1A1, PRKD3, KDM5D, RPS5, KRT1, CRCT1, MT1E, LINC00623, SDC4, CARHSP1, DHRS2, CRYBG1, FZD5, GATM, PIP4K2C, LAMB3, S100A7, SKAP2, TRAPPC3, PER3, DSP, CTSV,
FERMT1, CSGALNACT1, CEBPA, CHPT1, TNNT1, HEPH, GSTM3, SORD, SLC16A1, EPCAM, GRB7, CDC42, CETN2, CEACAM5, PCK1, NQO2, SELL, CCT5, ATP5F1B, MT1X, PFKP, S100A10, RNASET2, DMTF1, HSD11B2,
PTH2R, AKAP7, RELB, PEX3, KLHL7, SORL1, TMEM45A, CHN1, DHCR7, BLTP2, IKZF1, KYNU, IL17RB, RNF14, PDCD2, AKR1C3, UNC119B, H3-3B, SDC1, RAB25, SLC2A5, COL10A1, LGALS4, U2AF1, NTRK2,
PAN2, THY1, MOCS2, ERF, TLR4, PSME1, CYP3A5, SHC1, MYBL2, VCAM1, PAPSS2, IRF8, GNAO1, DMAC2L, RPL3, UNC45A, ZYX, ASF1B, DLX2, ELANE, CNOT8, ALG8, MT2A, ZNF589, GLO1,
COG7, AKR1B10, DIAPH1, SOX9, AAMDC, NARS2, NPIPB3, TRH, DNAJC12, CHST15, RNASE2, BAALC, ACVR1B, SPINK5, COL5A2, PRSS21, C7, MTMR11, TRIM29, KRT6A, SERPINB2, SORBS3, RBM38, ID3, ABCF2,
PSMA1, CYP26B1, DYNLT1, S100A2, KCTD12, ZNF200, IL18, ARPC5, KRT5, TSPAN8, APLP2, PKP1, OPRPN, LRRC15, ATG5, UBE2B, EPHA1, CDC37, SLC27A2, DHRS11, WASF2, INHBB, SPON1, STK38L, EFNA1,
RCAN1, ALDH3B2, LYPD3, CXADR, TMEM100, VPS35, TFPI, CDR2, KCNJ16, PCMTD2, CENPE, BANK1, MRS2, SLC25A1, SHLD2, PDXDC1, DLST, PIP5K1B, FUS, SRSF6, CNDP2, UST, ITSN1, USP46, CBR4,
CDK5R1, MICAL3, MNS1, ABCA12, NPY1R, KLK5, HEATR1, HDAC3, POF1B, A1CF, NUDT21, PIN1, FOXG1, ACSF2, PDE4B, CLIC3, RPL10, POLDIP2, GATD3, TTC1, CSRP3, CLDN15, SPAG5, SRP72, SLC12A1
